LJP005 MCF7 24H-crizotinib-3.33
Homo sapiens, Enrichr library LINCS L1000 Chem Pert

Set type: genes differentially expressed after treatment with a drug or compound
Resource: https://clue.io/

Up-regulated or higher (36):
AKR1C1, AKR1C2, AKR1C3, BAZ2B, BPIFA1, CASP10, CD44, CD55, CLDN3, CP, CYP1B1, DDIT4, DUSP4, FOSL2, FOXO4, H1-2, H2BC5, HMOX1, HSD17B11, IGKV4-1, IRS2, KLHL24, MAOA, MAP2K5, MGLL,
MSMB, NAV2, NT5E, PERP, PLK2, SAT1, SCNN1A, TACSTD2, TFPI2, TMT1A, TNFSF10

Down-regulated or lower (12):
BRCA1, CDC25A, CTSZ, ELANE, FABP5, FKBP14, HAPLN1, HMGA2, MYBL2, NES, SLC16A1, TLR4
